Organism: Homo sapiens
Source: Enrichr library LINCS L1000 Chem Pert
Set type: genes differentially expressed after treatment with a drug or compound
Resource: https://clue.io/

Up-regulated or higher (48):
- ADCY2 (adenylate cyclase 2)
- ADH5 (alcohol dehydrogenase 5 (class III), chi polypeptide)
- ARHGAP35 (Rho GTPase activating protein 35)
- ARIH1 (ariadne RBR E3 ubiquitin protein ligase 1)
- ASRGL1 (asparaginase and isoaspartyl peptidase 1)
- AURKA (aurora kinase A)
- BMP10 (bone morphogenetic protein 10)
- C11orf71 (chromosome 11 open reading frame 71)
- C5 (complement C5)
- CA4 (carbonic anhydrase 4)
- CALU (calumenin)
- CCDC59 (coiled-coil domain containing 59)
- CCND1 (cyclin D1)
- CCR9 (C-C motif chemokine receptor 9)
- CDH3 (cadherin 3)
- CORO1A (coronin 1A)
- CPN2 (carboxypeptidase N subunit 2)
- CTF1 (cardiotrophin 1)
- CYP51A1 (cytochrome P450 family 51 subfamily A member 1)
- DBH (dopamine beta-hydroxylase)
- DMWD (DM1 locus, WD repeat containing)
- ECPAS (Ecm29 proteasome adaptor and scaffold)
- EN1 (engrailed homeobox 1)
- EPOR (erythropoietin receptor)
- FBXL12 (F-box and leucine rich repeat protein 12)
- FBXO9 (F-box protein 9)
- GOLGA2 (golgin A2)
- HAUS5 (HAUS augmin like complex subunit 5)
- HDAC6 (histone deacetylase 6)
- HNF4G (hepatocyte nuclear factor 4 gamma)
- HSPH1 (heat shock protein family H (Hsp110) member 1)
- KLHL26 (kelch like family member 26)
- LAP3 (leucine aminopeptidase 3)
- LHX1 (LIM homeobox 1)
- MPC2 (mitochondrial pyruvate carrier 2)
- MPZL1 (myelin protein zero like 1)
- NOX4 (NADPH oxidase 4)
- NR4A2 (nuclear receptor subfamily 4 group A member 2)
- PHGDH (phosphoglycerate dehydrogenase)
- PLCB3 (phospholipase C beta 3)
- PMAIP1 (phorbol-12-myristate-13-acetate-induced protein 1)
- PRCP (prolylcarboxypeptidase)
- PTMA (prothymosin alpha)
- REEP5 (receptor accessory protein 5)
- RFC2 (replication factor C subunit 2)
- TBC1D1 (TBC1 domain family member 1)
- UBQLN2 (ubiquilin 2)
- ZNF586 (zinc finger protein 586)

Down-regulated or lower (19):
AFM, KNOP1, ABCG1, SUGCT, LYRM1, ALDOA, GP2, CALM1, ATP2A3, EIF4EBP1, ABCE1, ZNF274, CDKN1C, DPY19L2P2, AIMP2, EGFR, RPA1, CLEC1B, DNPH1

Gene list: CPC014 HA1E 6H-BRD-A77467113-10.0
